Gene list: AD-21-WS76_0.01uM
Species: Homo sapiens
Database: Harmonizome dataset NIBR DRUG-seq U2OS MoA Box Gene Expression Profiles
Description: Dose=0.01uM, 7-(4-bromo-2-fluoroanilino)-N-(cyclopropylmethoxy)-6-methyl-5-oxo-2,3-dihydro-1H-indolizine-8-carboxamide (Novartis, 53232661)
Link: https://pubchem.ncbi.nlm.nih.gov/compound/53232661
Set type: drug perturbation
Association: gene-drug perturbation associations by differential expression of gene following drug perturbation
Measurement: gene expression by RNA-seq

Increased expression (1):
RPS9
